Gene set: AC-53-YM36_0.01uM
Species: Homo sapiens
Database: Harmonizome dataset NIBR DRUG-seq U2OS MoA Box Gene Expression Profiles
Description: Dose=0.01uM, N-[1-(Cyanomethyl-carbamoyl)-cyclohexyl]-4-[1-(2-methoxy-ethyl)-piperidin-4-yl]-benzamide, Cathepsin K Inhibitors targeting CTSK (Novartis, 10202732)
Link: https://pubchem.ncbi.nlm.nih.gov/compound/10202732
Set type: drug perturbation
Association: gene-drug perturbation associations by differential expression of gene following drug perturbation
Measurement: gene expression by RNA-seq

Increased expression (4):
- CHGA (chromogranin A)
- RHOG (ras homolog family member G)
- LBHD1 (LBH domain containing 1)
- PPDPF (pancreatic progenitor cell differentiation and proliferation factor)

Decreased expression (1):
NDC1
